Gene set: CDK8 knockdown 96h HCC515
Species: Homo sapiens
Database: Enrichr library L1000 Kinase and GPCR Perturbations
Set type: genes differentially expressed after knockdown, knockout, mutation or overexpression of the named gene
Resource: https://clue.io/

Up-regulated or higher (300):
KLHL35, SHBG, ZNF446, RSPH6A, AMELY, SPAG11A, IL36A, SHOX, EMX1, SLC14A2, GUCY2D, PCLO, ODAD2, GML, SYP, CHRNE, PACC1, PDCD1LG2, PDE11A, PLXNA1, TLE6, FGF23, RRP1, LILRA1, CAMK1G,
PES1, HGFAC, BRS3, OPRD1, GGTLC2, VPS13A, RARA, GH1, ASB4, LOC100507284, CYP2A13, NEUROG3, BPY2, MUL1, PPY2P, QTRT2, ZFP64, LOC100294145, GFRA2, F10, GOLGA6A, PLSCR2, GABRR2, APBB1, PSORS1C1,
FOXP3, SLC9A3, CCT8L2, LOC100130331, OR3A3, ST6GALNAC2, MED9, ADCYAP1R1, HEXA, POLG, ABL2, KCNA4, PKNOX1, TRAPPC9, UNC13A, EDA, TNS4, C1orf159, FFAR3, TBX10, BMP8B, GNAT1, ACBD4, IRS4, MPP2,
GUCY1A2, PARP3, H1-1, DDO, HHAT, TSPY1, PAK4, ATF7, TRMU, CACNA1B, TACR2, CEACAM3, LINC01711, POFUT2, SLC7A4, GFM1, RIN3, BRF1, GNL3LP1, NCAPH2, RDH8, FARS2, DENND6B, OSBPL7, IGFLR1,
MLST8, SCN5A, RANBP3, RBFA, SPG7, CFAP410, LARP7, GSTA3, OR1D2, MYH15, CSN2, GOLGA2P5, PLAAT2, ARF5, OTOF, FOXL1, SLC28A1, TNFRSF13B, HDAC3, TTLL3, MUSK, TMEM39A, ZNF550, TSPAN6, RPS15,
NDUFAF5, DYRK1B, BMP3, FASTKD2, SLC18A1, KCNMB2, CCKAR, OR2H2, GPX5, OSBPL10, OR1F1, MRPL46, CIITA, TMEM238L, IL12RB1, OCLM, PNPLA6, RNF185, ATXN8OS, CDKL5, MPPED1, DPYSL4, IGSF9B, KCNA2, PAX8,
OR3A2, KLF17P1, NAA11, HRH2, NTNG1, ABCB9, KRTAP5-9, TRAV8-3, KSR1, ACTR5, VIPR2, SYT12, SSX7, MCMBP, OGFR, OR2H1, KRT38, CYP2A7P1, SLC22A13, HAAO, PLEKHG3, FNDC11, OR1F2P, USP19, SMO,
CRYBA2, SHCBP1L, PLCB2, NOX5, PFKFB2, IFNA6, TBCD, PLA2G6, OR7C1, DDX42, GRK1, FBXO21, PCDHA5, EFCC1, ADRB3, RGSL1, TRAIP, HEMK2, DCTPP1, CCDC134, KCNA10, KIF25-AS1, MKS1, INTS9, PRAMEF12,
FETUB, CASS4, ADAM5, RTEL1, NEURL1, RPS3A, HUNK, RPL7, P2RX3, GDF2, TBKBP1, VENTXP1, CTLA4, TESK1, ZC2HC1C, SEC24B, SH2B1, HTR7P1, GLP1R, ACSBG2, POMT2, TRPS1, CRACDL, IGHA1, NYX,
LOC100129648, TRMO, HLA-DOA, BRD7P3, HOXD9, MYCNOS, IFNA17, PSPN, TAS2R7, PARN, SLC16A8, TTLL5, TBX4, GRM8, AVPR2, HTR7, NAGLU, TSKU, CSN1S1, MKRN3, IL21, PFKL, PAPPA2, CCIN, SRC,
ALLC, WNT8B, LOC100287483, PABPC4, MIP, FOXE3, KCNQ4, RBP3, HES2, LINC01565, LOC145678, ENOPH1, CCDC33, TBX6, S1PR2, SYNGR4, CSNK1G1, MBL1P, TUBGCP2, NPHS1, RPL9, URB2, ANKMY1, PDGFB, SSX3,
MTHFD1, ASIC3, SHANK1, MAGEC2, LOC100130741, G6PC2, AQP2, CLBA1, BTK, MATN1, HSF2BP, SARDH, SLC12A3, BTN1A1, OBP2A, GCM1, MRPS34, ADCK2, ADAM18, CST8, OPRL1, CCZ1, LOC729164, UPK1A, THTPA

Down-regulated or lower (300):
VPS50, S1PR1, ESPL1, GRID2, ZNF254, FAM13C, TES, IKZF5, TIAM2, H2BC17, CAMSAP1, RFXAP, LILRP2, AMIGO2, CEP170, UPF3A, B3GALT5, PPP2R5A, GLE1, TRDMT1, SEC24A, IKZF2, MAP2K2, COA4, IRGC,
TRNAU1AP, TMED5, IL22RA1, TUBA1A, PLCG1, BCL2L2, ZNF235, BUB1, RPL5, PRDM10, RRN3P1, PKP3, LMO7, SIRT4, DHX34, PLCL2, PDAP1, KDM4B, TNF, TRIM46, ZNF286A, PKD2L2, MED25, CCNF, SLC17A4,
MAPK14, PFDN6, POLR2D, DSCR4, NRXN3, FBXW11, NPEPPS, DNAH2, ZMYM3, HSD17B3, SLC25A30, BET1L, MS4A2, GTF2A1, PCIF1, WRAP53, UBE2D2, KPNA1, MTERF4, USP21, RUNX2, RGP1, SCIN, GMEB2, H4C1,
CDC25C, ABCF1, NFIC, ZNF219, AP4S1, OVOL1, DSTNP2, ZBTB3, TRADD, MARK4, IBTK, ALX4, PGGT1B, MAST2, CPT2, ADAMTS8, AMBRA1, RPL23AP53, GOLT1B, H2BC3, RIPK4, GPATCH1, LPCAT3, TBC1D13, TICAM1,
HTR1D, ZNF771, CEP104, USP24, CENPT, GLMN, DLG5, PML, PYHIN1, KLHL4, RELB, EML2, AMOT, OGG1, GPD2, DR1, ZNF205-AS1, OCM2, DNAJA3, ZNF764, IPO8, TRBV10-2, CELSR1, POU2F1, XCL1,
WDR46, GDF11, TMEM242, PRICKLE3, KCNE1, ATG13, TRPM3, HBS1L, ASH1L, RPS6KB1, XPNPEP1, MTMR10, TAF9B, PAPOLG, GPR107, CCDC88C, PSMC4, SPATA2, MLLT10, TESPA1, GATA3, HNRNPUL2, NOL3, PPP1CA, MGC2752,
SMAD6, ANKHD1, EXT2, CACNA2D1, DMAC2, ZNF142, KRT35, PRRC2B, PDPK1, H2BC15, TTLL4, LCAT, CGGBP1, DUS2, IL5RA, KATNIP, ATRN, ATF2, ITPK1, ZMYM5, VPS45, LYRM2, MYO5A, CEP97, ATP11A,
APOE, IFNA4, SBNO1, LRRC75B, ADGRG3, SPAG9, TBCE, PEX1, PLEKHH3, ATP6V1G2, MAP4, CRYBA1, AFF2, FAABTP, SUPT7L, MYCBP2, PLAGL2, RPGR, IFNA10, BCL3, ZNF460, PTPRJ, IL23A, RBM8A, IRGQ,
FKBP4, CLPB, MAMLD1, FAM168A, RBBP9, ZFYVE26, ARHGEF17, SPATA6, ATXN3, ZBED4, NFYA, PRR14, GRTP1, UTF1, DOT1L, ADRA1B, LY6G5C, SLC38A12, RAB35, PNMA2, REV3L, PWAR5, SNTB1, ZNF609, LRCH1,
POLR2C, AGTR2, ZNF3, EFNA4, RBM48, KIR3DL1, PAFAH1B2, ZNF208, USP22, MLEC, MTOR, ZNF45, ARID1A, SLC30A10, LRRC37BP1, TAF4, ADAM22, GTF3C4, CYP19A1, WDCP, LTA, SPHK2, ZCCHC4, TTC22, DELE1,
BNIP1, ZNF79, CAMKMT, NUDT18, AK2, FAM149B1, UBE4B, GAD2, LGALS4, BLTP2, KCNK5, ZIC4, RBMY2FP, PRAF2, ELK4, NINJ1, TOX4, ST3GAL2, SIAH1, NIPAL3, CLDN11, ONECUT1, LMTK2, EIF1B, TECTA,
NDUFA13, MCFD2, SNX15, TSLIG2, MRPS18B, LOC100507619, RPL13P5, H3C1, DOCK5, CUZD1, BRD8, SMAD5-AS1, PPARA, OCRL, TDRD3, ZNF225, POU3F3, CADM4, AFDN, FAM120C, C11ORF48, PSKH1, FRMD8, DGCR8, NEUROD4
